Gene list: A549 MOCETINOSTAT 10UM 24H
Species: Homo sapiens
Database: Enrichr library Sciplex Drug Perturbation Signatures 2025
Set type: genes differentially expressed after treatment with a drug or compound
Resource: https://jaspar.elixir.no/

Up-regulated or higher (500):
AAK1, AAMDC, ABHD17B, ABHD18, ABHD3, ABL2, ABLIM1, ABLIM2, ABTB2, ACACA, ACOT7, ACSBG1, ACSL3, ACTG1, ACTN4, ACYP2, ADAM10, ADGRV1, ADIPOR2, AFF1, AFF4, AFTPH, AGAP1, AGR2, AHR,
AK1, AKAP13, AKAP9, AMN1, ANKRD1, ANKRD27, ANKRD28, ANXA1, ANXA2, APBB2, APP, APTX, AREG, ARHGAP12, ARHGAP29, ARHGAP9, ARID4A, ARID5B, ARIH1, ATG4B, ATG5, ATP2B1, ATP2B4, ATP6V0A1, ATP6V1A,
AUTS2, B3GALNT2, BAIAP2L1, BICDL1, BTAF1, BZW2, CACNA2D3, CACUL1, CALM1, CALN1, CALU, CAMTA1, CASK, CATSPERG, CAVIN1, CCDC88A, CCNYL1, CCSER2, CD81, CDC42SE2, CDPF1, CDYL, CEACAM20, CEMIP2, CHORDC1,
CHRM3, CHST11, CLCN3, CLEC16A, CLIC4, CLIP2, CLU, CMTM6, CMTM8, CNKSR3, COL26A1, CORO1C, CPEB4, CPED1, CPM, CRIM1, CRK, CRTAC1, CSNK2A2, CSPP1, CXADR, CYB5B, CYRIB, CYTH3, DAAM1,
DAGLB, DCBLD2, DDI2, DENND4A, DENND4C, DHRS2, DLG1, DLGAP3, DNAH12, DNAH3, DNAJB1, DNAJC1, DNER, DNM3, DOCK3, DOCK4, DPYD, DYNC1H1, EDA, EEF2, EHD1, EIF2AK1, ELF3, ELL2, ELOVL5,
EML4, EML6, ENAH, ENTREP2, EPAS1, EPB41L2, ETFA, EVI5, EXOC6B, EXT1, EZR, FAM13B, FAT1, FBN2, FBXL2, FBXL7, FGD6, FGFR1, FLNA, FLNB, FMNL2, FN1, FNDC3B, FOXN3, FOXO3,
FRMD5, FRYL, FSCN1, G3BP1, GAREM1, GCC2, GDA, GLS2, GMCL1, GOLGB1, GPRC5A, GRB2, GSK3B, H1-10, H2AC6, H2BC5, H3-3B, HDAC9, HEATR5A, HERC1, HERC4, HIBADH, HIF1A, HIP1, HLTF,
HM13, HMGCS1, HNRNPA1, HS2ST1, HSDL2, HSP90AA1, HSPA4, HSPA5, HSPB1, IER3, INPP4A, INSIG1, IQCJ-SCHIP1, ITGAV, JAK1, JARID2, JAZF1, JPT1, KAZN, KCNAB1, KCNH7, KCNQ3, KDM5B, KDM6A, KHDRBS1,
KIAA1958, KIDINS220, KIF1A, KIF1B, KIF5C, KLHL13, KLHL29, KMT2C, KRT18, KRT19, KRT8, LCOR, LDLR, LGALS3BP, LIMA1, LMBR1, LPIN1, LRBA, LRPPRC, LRRFIP1, LTBP1, LUZP1, LYST, MACROD2, MAGT1,
MAN1A1, MANBA, MAP1B, MAP2K1, MAP2K3, MAP3K13, MAPKAPK2, MAPT, MARK3, MBNL1, MECOM, MED12L, METAP2, MFSD12, MGST3, MICAL3, MICU1, MINDY2, MLLT3, MMAB, MORF4L1, MRTFA, MTPN, MXI1, MYCBP2,
MYH9, MYO1B, MYO1E, MYO9A, MYO9B, NCAM1, NCEH1, NEBL, NEK7, NHERF1, NHS, NIBAN2, NKTR, NOSIP, NPC1, NR3C2, NR6A1, NREP, NRXN3, NSMCE2, NXN, OSBPL8, OTUD7A, PABPC1, PAFAH1B1,
PALLD, PCLO, PCNX2, PDCD6IP, PDGFD, PDK4, PDZD8, PEAK1, PHF14, PIAS1, PIBF1, PICALM, PIK3C2A, PKM, PLD3, PLEKHB2, PLIN3, PNPLA8, POLR2A, POLR2L, POTEF, POU2F1, PPA1, PPFIA1, PPHLN1,
PPM1E, PPP1R12A, PPP3CA, PPP6R3, PRAG1, PRDX4, PREPL, PRKCA, PRKCB, PRKCI, PRKG1, PRKX, PSME4, PTBP3, PTEN, PTGES2, PUM1, RAB11FIP1, RAB1A, RABEP1, RABGAP1, RABGAP1L, RACK1, RALA, RALGAPA2,
RALY, RAPGEF2, RB1CC1, RCOR1, RERE, RGS7, RHOA, RHPN2, RMND5A, RNF130, RNF149, RNF216, RNF24, RNFT2, RNGTT, ROBO1, RORA, RPL10A, RPL11, RPL15, RPL18, RPL23, RPL28, RPL29, RPL37,
RPL37A, RPL39, RPL5, RPLP0, RPLP1, RPS16, RPS2, RPS24, RPS3, RPS5, RPS8, RTN3, RTN4, RYBP, RYR1, RYR3, S100A6, SAMD12, SBNO1, SCARB1, SCGB1D1, SCN9A, SDK1, SEC31A, SELENOI,
SEMA3C, SERPINE1, SERTAD2, SETX, SFMBT2, SFTPA2, SHLD2, SKAP2, SKP1, SLC12A6, SLC16A3, SLC1A5, SLC2A13, SLC2A3, SLC35F5, SLC38A2, SLC8A1, SLMAP, SMG1, SMURF2, SMYD3, SND1, SNX29, SNX6, SNX8,
SPAG9, SPTAN1, SPTBN1, SPTLC2, SRP54, SRPK2, SSBP2, SSH2, ST3GAL1, STAT3, STC1, STK38, STK4, STOX2, STRBP, STX3, STYXL1, SUPT5H, SWAP70, SYAP1, SYT1, TANC1, TANC2, TAOK3, TASP1,
TAX1BP1, TCF7L2, TENM1, TEX15, TFPI2, TGFB2, TGM2, THEM4, TIAM1, TIMP2, TJP1, TLN2, TMEFF2, TMEM108, TMEM120B, TMEM135, TMEM178B, TMEM184B, TMEM41B, TMEM65, TMSB4X, TMTC2, TNFRSF10B, TNIK, TNKS,
TNKS2, TOM1L2, TOR1AIP2, TPM3, TTC19, TUBA1A, TXN2, TXNRD1, TYW1B, UACA, UBAP2, UBB, UBC, UBE2D2, UBE2E2, UBE2H, UBR3, UBR5, UCHL1, UGCG, UNC5D, URB1, USP25, USP32, USP9X,
VASP, VCL, VDAC2, VGLL4, VMP1, VWA8, WASHC4, WDPCP, WDR70, WSB1, WSCD1, WWC2, XPR1, YWHAE, YWHAG, YWHAZ, ZCCHC7, ZFAND3, ZKSCAN1, ZNF280C, ZNF281, ZNF367, ZNFX1, ZSWIM6, ZSWIM7

Down-regulated or lower (500):
LIMCH1 MCM4 AURKA EZH2 NEIL3 IGFBP4 LRP10 EPB41 PAPPA RNF19A ATE1 YAP1 CAPN2 CDK12 PCDHB16 TCF25 ARHGAP11B RPRD2 ERCC6L2 SYNJ2 TAF15 DOCK10 RICTOR NTRK3 ALG8
NOP58 RPTOR PLEKHA7 TTC27 CENPE ADCY8 TBX18 CACNA2D1 ZNF618 SLC7A11 GPCPD1 TMPRSS4 BAZ1A KIF23 FAM107B PTPRK MGST1 TSPAN14 STX8 MED13 VAV3 CSGALNACT1 ASH1L PHC3 CD109
PTPN12 POLA1 LGALS12 FCGBP STIL TMOD3 GSR NFIA SUGP2 BCAS3 TFPI GPX2 LAMA5 ILF3 PCDH9 TLK1 ELMO1 GNB1 NFIB MAP7 EXOC4 CUL1 BAZ1B PCED1B FANCC
RSPO3 DIP2B GBE1 NSD2 NCAPG2 DIAPH3 HNRNPL CEP128 SFXN5 CP NRG1 RPH3AL IGF2BP3 ATAD5 FHIT TKT DSG2 HDAC8 CUX1 CENPK DOCK1 METTL16 MSI2 PLEC PAPOLA
TPM4 FANCI RBL1 LRRC23 VPS54 WAC SLC35B4 SCMH1 OSGIN2 RAI1 PTGS2 TOP3A GPR135 PTPRJ CENPP ZNF652 TBL1XR1 GCLC SLC23A1 CA12 RBM23 MYOF EPHX1 LURAP1L PM20D1
VRK2 PLCE1 ABTB3 PDE8B RBM33 LRP8 ZNF609 KYNU RNF213 SETBP1 GINS1 DNMT1 ADGRG6 BMPR1B GNAQ SVIL FRMD3 FBXO17 SMIM44 NCAPD2 GTF2IRD1 GPRIN3 IGF2BP1 PDE10A C5
PON2 R3HDM2 EIF4B SRSF4 KIF13A LPP THSD7A GLIS3 ANXA4 CANX BCL2L1 HGD GRAMD1A DENND5B ANK3 DIS3L TRIM16 TSKU MTA3 XRCC6 UNK MYO18A COL4A5 PAWR SET
ASXL1 SH3D19 NAMPT PDE4B NRIP1 BRCA1 MUC5B MAP3K20 TACC2 CHD9 IBTK RIN2 HECTD1 ATRX MYO19 CBX5 ATAD2 DIAPH2 CDR2 KANSL1 PTPRM LRMDA SLC35F3 GEN1 TRAF3
XPO1 IQCB1 TAOK1 MIA2 ZFHX3 EFNA5 ECT2 ERC2 PER2 LPAR1 TCP11L1 PTGR1 TANGO6 DAPK1 THRB CDC25C IGSF11 WWTR1 GAPDH LARP1 P3H4 CD44 CSTPP1 CYP4F3 ALDH3A1
STK32B SLC3A2 GCLM MAML3 DEAF1 SLC12A2 PLCH1 PCNX1 GCNT2 LMAN2 CPEB2 RNASE3 ZRANB3 TPX2 MFF EGLN1 ZBTB38 TNRC18 AGFG1 NSRP1 TACC1 SUCLG2 SHLD1 KNTC1 EHBP1
ARID2 NRCAM TM4SF4 ABCC4 ST6GAL2 NF1 NOSTRIN KIAA0232 FILIP1 ANP32B ABCC2 GPC6 SHANK2 GPATCH8 CACNA1D LNPEP GNE METTL8 TRAM1 SP3 CNTNAP3B ANXA7 PNPT1 ATG7 CUEDC1
GGNBP2 TIMP1 SYMPK PDE3A ETV6 TTC28 MLLT10 AKR1C1 MTUS1 FDPS MED13L CNTN1 SSRP1 CKAP4 NINL OPA3 PLEKHA6 SEPTIN9 LAMB1 PPIB FGG MIS18BP1 KIFC3 EEIG1 TMEM131
BPTF RAD23B SIPA1L3 PCSK6 PRR11 ABCC3 PLAUR MKLN1 CHD1L PACS1 FADS2 UBTF PA2G4 ALDH3B1 NSD1 WNK1 NFAT5 NRP1 ENOSF1 AKR1C2 DDX46 TP53 LRRK1 AGO2 ZFX
NQO1 PRTG LRIF1 ZFR BAZ2B TMPO DHDDS SMC4 RGS3 PNISR LSM14A SUMF1 ASPH ARID1B LHFPL2 SRC IMMP2L IGF1R DNM1 CKAP5 UBE2L3 CTDSPL CHD6 DLG5 ASAP1
NPAS2 CLIP1 SUZ12 COL5A2 SLC22A3 CAMK2D SLC7A5 SRRM2 MTCL2 TCF12 UBE2R2 ASPM DENND1A AKR1B10 KPNB1 HNRNPUL1 CNTNAP3 DHRS3 TM4SF20 MLPH RARRES1 KCTD1 GPR39 PRRC2B GRAMD1B
DOCK5 TFDP2 TNFRSF1A DIDO1 TET3 RBM47 WIPF1 SKIL SPNS1 PRC1 VCP SMAD2 GPD2 UGDH DCAF6 PDE7B NEDD4 SF3B1 WWOX PATJ TCERG1 R3HDM1 RBL2 CYP24A1 PHGDH
JMJD1C HSPA9 EPB41L1 TRPM7 SPC25 ECPAS RBFOX3 TUBB MUC5AC ZMYM4 ATAD2B HECW1 ANXA13 SLC39A11 LPGAT1 NCOR1 LITAF VCAN CDC27 ATP2A2 KRT7 SCAPER COMT CENPF PRKDC
KDM3B KDELR1 SLC35D2 SF3B3 AOPEP CCND3 THSD4 FTL SENP6 GOSR1 ATXN2 ALDH1A1 TOP2A DGKG LGR4 SYNE2 TGOLN2 CPLX2 CEP112 BRIP1 RFX7 POLK NUCKS1 SMG5 CHD3
RAB10 GMPS ABCC1 NFE2L2 KNL1 SMAD3 NAA25 FANCA HIPK2 MPG TNS3 PDE4D RBPMS MUSK PDE8A HJURP NAP1L4 NSMAF FOSL1 KIF4A NBAS GTF2I PIR SCRN1 SLTM
AKR1C3 TEAD1 EVA1C DDB2 SGO2 TLN1 KRT81 ITGB5 TBC1D8 PARD3 MKI67 DUSP16 TM9SF4 TM4SF1 KIF11 HNF1A ZBTB20 DBF4B TUBA1B CCAR1 PPP1R9A NCOA2 TFCP2 WDR62 BICC1
